Organism: Homo sapiens
Source: Harmonizome dataset Tahoe Therapeutics Tahoe 100M Perturbation Atlas
Set type: drug perturbation
Association: gene-drug perturbation associations by differential expression of gene following drug perturbation
Measurement: gene expression by RNA-seq

Increased expression (100):
- FLNB (filamin B)
- GPRC5A (G protein-coupled receptor class C group 5 member A)
- TRIO (trio Rho guanine nucleotide exchange factor)
- MSN (moesin)
- APLP2 (amyloid beta precursor like protein 2)
- FOXO1 (forkhead box O1)
- KMT2E (lysine methyltransferase 2E (inactive))
- ITCH (itchy E3 ubiquitin protein ligase)
- POTEF (POTE ankyrin domain family member F)
- BCL2L1 (BCL2 like 1)
- ESYT2 (extended synaptotagmin 2)
- CLU (clusterin)
- NRG1 (neuregulin 1)
- NDRG1 (N-myc downstream regulated 1)
- MEF2A (myocyte enhancer factor 2A)
- TGM2 (transglutaminase 2)
- KTN1 (kinectin 1)
- EZR (ezrin)
- ANLN (anillin, actin binding protein)
- CEMIP (cell migration inducing hyaluronidase 1)
- PPFIBP1 (PPFIB scaffold protein 1)
- TPX2 (TPX2 microtubule nucleation factor)
- TOP2A (DNA topoisomerase II alpha)
- CD44 (CD44 molecule (IN blood group))
- H1-0 (H1.0 linker histone)
- KDM2A (lysine demethylase 2A)
- RNF145 (ring finger protein 145)
- EFHD2 (EF-hand domain family member D2)
- MBNL2 (muscleblind like splicing regulator 2)
- RICTOR (RPTOR independent companion of MTOR complex 2)
- POLR2A (RNA polymerase II subunit A)
- PDK3 (pyruvate dehydrogenase kinase 3)
- SLC2A1 (solute carrier family 2 member 1)
- KDM6A (lysine demethylase 6A)
- HSPG2 (heparan sulfate proteoglycan 2)
- BHLHE40 (basic helix-loop-helix family member e40)
- PCDH1 (protocadherin 1)
- ARRDC3 (arrestin domain containing 3)
- ADAM9 (ADAM metallopeptidase domain 9)
- CMIP (c-Maf inducing protein)
- CD99 (CD99 molecule (Xg blood group))
- ITSN1 (intersectin 1)
- THOC2 (THO complex subunit 2)
- CYB5R3 (cytochrome b5 reductase 3)
- COPA (coat protein complex I subunit alpha)
- LNPEP (leucyl and cystinyl aminopeptidase)
- PKM (pyruvate kinase M1/2)
- ETS1 (ETS proto-oncogene 1, transcription factor)
- ANKRD33B (ankyrin repeat domain 33B)
- GATA6 (GATA binding protein 6)
- OPTN (optineurin)
- SLK (STE20 like kinase)
- RAB22A (RAB22A, member RAS oncogene family)
- SUCO (SUN domain containing ossification factor)
- EIF4G2 (eukaryotic translation initiation factor 4 gamma 2)
- DOCK5 (dedicator of cytokinesis 5)
- ACSL3 (acyl-CoA synthetase long chain family member 3)
- DSTN (destrin, actin depolymerizing factor)
- OGA (O-GlcNAcase)
- LGR4 (leucine rich repeat containing G protein-coupled receptor 4)
- PTPN1 (protein tyrosine phosphatase non-receptor type 1)
- TNS4 (tensin 4)
- DDX60L (DExD/H-box 60 like)
- UBA6 (ubiquitin like modifier activating enzyme 6)
- SHC1 (SHC adaptor protein 1)
- PTEN (phosphatase and tensin homolog)
- PDLIM1 (PDZ and LIM domain 1)
- TXNIP (thioredoxin interacting protein)
- FNDC3B (fibronectin type III domain containing 3B)
- FHIP1A (FHF complex subunit HOOK interacting protein 1A)
- DGKD (diacylglycerol kinase delta)
- HYCC2 (hyccin PI4KA lipid kinase complex subunit 2)
- ITGA2 (integrin subunit alpha 2)
- AVL9 (AVL9 cell migration associated)
- GOLGA4 (golgin A4)
- NPEPPS (aminopeptidase puromycin sensitive)
- TINAGL1 (tubulointerstitial nephritis antigen like 1)
- WASF2 (WASP family member 2)
- PLEKHA1 (pleckstrin homology domain containing A1)
- ACBD3 (acyl-CoA binding domain containing 3)
- NAMPT (nicotinamide phosphoribosyltransferase)
- PLAT (plasminogen activator, tissue type)
- IGF2 (insulin like growth factor 2)
- SLMAP (sarcolemma associated protein)
- SPAG9 (sperm associated antigen 9)
- ARHGAP29 (Rho GTPase activating protein 29)
- SRP54 (signal recognition particle 54)
- CDKN2A (cyclin dependent kinase inhibitor 2A)
- P4HA1 (prolyl 4-hydroxylase subunit alpha 1)
- YBX3 (Y-box binding protein 3)
- PHF20 (PHD finger protein 20)
- NUP58 (nucleoporin 58)
- INSIG2 (insulin induced gene 2)
- RRAS2 (RAS related 2)
- PCCA (propionyl-CoA carboxylase subunit alpha)
- FNBP4 (formin binding protein 4)
- PIK3C2A (phosphatidylinositol-4-phosphate 3-kinase catalytic subunit type 2 alpha)
- PLK2 (polo like kinase 2)
- MINDY2 (MINDY lysine 48 deubiquitinase 2)
- EPHA2 (EPH receptor A2)

Decreased expression (100):
CD55 IL1RAPL1 TIMP3 TPT1 INTS6 HSPA5 KCNMA1 MTSS1 PDLIM5 SLC35F3 RPS8 ST3GAL6 HSP90B1 ASPH EXT1 LAMC2 PDE4D ABI3BP VCL SQSTM1 SULF2 HIVEP3 AHNAK S100A10 TMSB10
ALCAM RALY PALM2AKAP2 RABGAP1L RPS24 NAV2 RPS12 RIGI STC1 RPL34 GBE1 GNB1 DPYD RPS25 IFIT3 GAPDH LMO7 ATP1B1 HSPH1 RPL37 PALLD ZC3HAV1 HLA-B ABL2 LDHA
RPS21 PRSS23 RPL23 RPL12 RPL11 MTAP ZEB1 SAMD9 HMGA2 RPS6 CSMD2 RPS3 PLEC RPL26 RPLP0 RPL37A BCAR3 BRIP1 ANO1 ZSWIM6 RPLP2 DENND1A IFIT2 RCOR1 SEMA4A
CDH11 RABGEF1 ARF1 ASAP1 ANXA2 CLIC4 ABTB2 SMYD3 AHNAK2 LRRFIP1 MAP4K4 HNRNPA2B1 PARP14 KLF5 HIVEP1 SOD2 EFNA5 RPLP1 RPL35A FUT8 CDK13 RAI14 SLC12A6 THBD RPS27A

Set: Fulvestrant_Hs 766T
Fulvestrant perturbation in Hs 766T cell line (Tahoe Therapeutics)
